CRCGN015_MCF10A.TP53.M_24H:D13
Homo sapiens, Harmonizome dataset Carcinogenome Chemical Perturbation Carcinogenicity Signatures

1,1,1-trichloroethane, technical grade 98.44 um perturbation at 24 h in MCF10A.TP53.M (Carcinogenome)

Set type: small molecule perturbation
Association: gene-small molecule perturbation associations by differential expression of gene following small molecule perturbation
Measurement: gene expression by L1000 assay

Increased expression (103):
- ZNF586 (zinc finger protein 586)
- ZNF134 (zinc finger protein 134)
- CASP2 (caspase 2)
- MAMLD1 (mastermind like domain containing 1)
- ZNF587B (zinc finger protein 587B)
- ZNF551 (zinc finger protein 551)
- SSBP2 (single stranded DNA binding protein 2)
- AXIN1 (axin 1)
- HBA1 (hemoglobin subunit alpha 1)
- PCK2 (phosphoenolpyruvate carboxykinase 2, mitochondrial)
- FOS (Fos proto-oncogene, AP-1 transcription factor subunit)
- MTA2 (metastasis associated 1 family member 2)
- ZIM3 (zinc finger imprinted 3)
- HLA-DRA (major histocompatibility complex, class II, DR alpha)
- IGHMBP2 (immunoglobulin mu DNA binding protein 2)
- ZNF419 (zinc finger protein 419)
- ZNF587 (zinc finger protein 587)
- STT3A (STT3 oligosaccharyltransferase complex catalytic subunit A)
- TRAPPC2 (trafficking protein particle complex subunit 2)
- ZNF671 (zinc finger protein 671)
- SSR3 (signal sequence receptor subunit 3)
- ZNF665 (zinc finger protein 665)
- ZNF329 (zinc finger protein 329)
- ALS2CL (ALS2 C-terminal like)
- ZNF304 (zinc finger protein 304)
- PRKCH (protein kinase C eta)
- ZNF211 (zinc finger protein 211)
- MDM4 (MDM4 regulator of p53)
- ZNF544 (zinc finger protein 544)
- THRAP3 (thyroid hormone receptor associated protein 3)
- TFAP4 (transcription factor AP-4)
- ZNF282 (zinc finger protein 282)
- ZNF253 (zinc finger protein 253)
- CNRIP1 (cannabinoid receptor interacting protein 1)
- TCFL5 (transcription factor like 5)
- EIF2S3 (eukaryotic translation initiation factor 2 subunit gamma)
- HNRNPH1 (heterogeneous nuclear ribonucleoprotein H1)
- RTL10 (retrotransposon Gag like 10)
- LETM1 (leucine zipper and EF-hand containing transmembrane protein 1)
- ZNF652 (zinc finger protein 652)
- WDR33 (WD repeat domain 33)
- ERN2 (endoplasmic reticulum to nucleus signaling 2)
- PTPN18 (protein tyrosine phosphatase non-receptor type 18)
- RBBP5 (RB binding protein 5, histone lysine methyltransferase complex subunit)
- CHL1 (cell adhesion molecule L1 like)
- ZNF761 (zinc finger protein 761)
- GAST (gastrin)
- DENND2D (DENN domain containing 2D)
- ZNF8 (zinc finger protein 8)
- CELA3B (chymotrypsin like elastase 3B)
- ZNF93 (zinc finger protein 93)
- NOP14 (NOP14 nucleolar protein)
- KCNA5 (potassium voltage-gated channel subfamily A member 5)
- PRSS58 (serine protease 58)
- ZNF548 (zinc finger protein 548)
- NBPF19 (NBPF member 19)
- GTF3C4 (general transcription factor IIIC subunit 4)
- CPA2 (carboxypeptidase A2)
- KAT7 (lysine acetyltransferase 7)
- KIR2DL5A (killer cell immunoglobulin like receptor, two Ig domains and long cytoplasmic tail 5A)
- RNF2 (ring finger protein 2)
- HNRNPL (heterogeneous nuclear ribonucleoprotein L)
- ASH1L (ASH1 like histone lysine methyltransferase)
- LOC122539214 (Zinc finger protein LOC122539214)
- CTRB2 (chymotrypsinogen B2)
- IL16 (interleukin 16)
- SMU1 (SMU1 DNA replication regulator and spliceosomal factor)
- HOXC8 (homeobox C8)
- TIMM22 (translocase of inner mitochondrial membrane 22)
- NFRKB (nuclear factor related to kappaB binding protein)
- ZNF215 (zinc finger protein 215)
- ASNS (asparagine synthetase (glutamine-hydrolyzing))
- HIP1 (huntingtin interacting protein 1)
- VCPIP1 (valosin containing protein interacting protein 1)
- ASB7 (ankyrin repeat and SOCS box containing 7)
- RFX5 (regulatory factor X5)
- ZDHHC14 (zDHHC palmitoyltransferase 14)
- ZNF212 (zinc finger protein 212)
- AURKC (aurora kinase C)
- ZNF85 (zinc finger protein 85)
- COPG1 (coat protein complex I subunit gamma 1)
- TXNIP (thioredoxin interacting protein)
- ZNF273 (zinc finger protein 273)
- PEAK1 (pseudopodium enriched atypical kinase 1)
- SH3BP1 (SH3 domain binding protein 1)
- RBM4 (RNA binding motif protein 4)
- WDR82 (WD repeat domain 82)
- BPIFA1 (BPI fold containing family A member 1)
- REPIN1 (replication initiator 1)
- ZNF43 (zinc finger protein 43)
- TOMM22 (translocase of outer mitochondrial membrane 22)
- LTK (leukocyte receptor tyrosine kinase)
- MMP1 (matrix metallopeptidase 1)
- USP19 (ubiquitin specific peptidase 19)
- ZNF783 (zinc finger protein 783)
- PDE6G (phosphodiesterase 6G)
- SEL1L3 (SEL1L family member 3)
- ADPRH (ADP-ribosylarginine hydrolase)
- B3GNT2 (UDP-GlcNAc:betaGal beta-1,3-N-acetylglucosaminyltransferase 2)
- MAP3K1 (mitogen-activated protein kinase kinase kinase 1)
- ABCC8 (ATP binding cassette subfamily C member 8)
- PCDHGA8 (protocadherin gamma subfamily A, 8)
- CTTN (cortactin)

Decreased expression (48):
ZDHHC6 KRT14 PGAM4 HMG20B KIF20A COTL1 MMS19 CEP55 MTERF3 ACAA1 CDA SLC25A28 MARCHF5 BTAF1 NOC3L THAP11 RIDA CHUK P3H2 WBP1L CD34 ZNF23 BASP1 NDUFB8 CD320
RAB23 KIF11 RHOG EHHADH ETNPPL CHMP2B TCTN3 ACTA1 SCHIP1 ZNF706 MLH1 TGFBI AVPI1 LIFR NT5C2 REXO2 CUTC EPHA2 TOGARAM1 CKM STK26 SLC2A14 SNX7
